# GSE70499_3_v_6_bmal1_mouse

Organism: Mus musculus (genes given as human orthologs)
Source: Harmonizome dataset RummaGEO Gene Perturbation Signatures
Set type: gene perturbation
Association: gene-gene perturbation associations by differential expression of genes across RNA-seq samples from NCBI GEO
Measurement: gene expression by RNA-seq

wt strain/background c57bl/6 /variation sex male age weeks weight gram cage number liver sample collection time vs ko strain/background c57bl/6 /variation bmal1 sex male age weeks weight gram cage number liver sample collection time (RummaGEO, )

Increased expression (289):
AASDH, AASDHPPT, ACOX2, ADAM11, ADIPOQ, AGPAT2, AGT, ALDH16A1, ANKRD39, ANO10, APCS, APOF, APOH, APPL1, ASAP2, ASCC1, ATP11A, AXIN2, BEX4, BLCAP, C12orf42, C2CD2, C6orf118, CA5B, CBS,
CCDC138, CCN4, CCNF, CCNI, CD164, CD81, CD9, CDCP1, CDKN1A, CDX4, CELA1, CHD4, CHIC1, CHKA, CHRM3, CIB2, CINP, CLIC3, CLIC4, CLPX, CMPK1, CMPK2, CNBP, CNNM3, COL4A5,
COL5A3, COMMD7, COPS6, COQ8A, CORIN, COX7A2L, CP, CREM, CRY1, CSNK1D, CSRP3, CSTPP1, CTF1, CTSL, DAPK1, DCDC2, DESI2, DEXI, DNAH1, DNAJA4, DNAJC7, DNMT3B, DPF3, DTX4, EEF1A1,
EEF1B2, EEF1G, EIF3F, ELFN1, ELMO1, ELOVL3, ETFRF1, EVA1C, F12, F2R, FAM151B, FAM222A, FARS2, FAT1, FBXO44, FEM1C, FGF7, FMNL2, FUCA1, GAS7, GFER, GFOD1, GGA2, GGCT, GLDC,
GPR135, GRAMD1B, GREB1, GRK5, GSTK1, HACL2, HEBP2, HECTD2, HSP90AA1, HSPA8, HSPH1, HYDIN, INSIG2, IRAK4, ITGA5, ITGB6, ITIH1, ITIH3, ITIH4, ITIH5, ITM2B, JADE2, KCNE2, KLHL22, KRAS,
KYNU, L1TD1, LAMP2, LEPROTL1, LGALSL, LIMCH1, LINGO4, LIPC, LITAF, LMO4, LONRF3, LOXL4, LPL, LRP5, LRTM1, LY6E, MAD2L2, METAP1D, MMP19, MOCS2, MPPED2, MREG, MTHFR, MTNR1A, MYPOP,
N4BP3, NAGS, NBEAL2, NCKAP5, NDRG1, NDUFV3, NEU2, NEU3, NID2, NINJ1, NPAS2, NPNT, NSA2, NT5E, NT5M, NTPCR, NTRK2, OVCA2, PALS2, PARP2, PDGFC, PHLDB3, PHOSPHO1, PID1, PIGU,
PIK3C2G, PITX3, PLA2G12B, PLEKHB2, PLG, PLS1, PLSCR2, PNKD, POLB, PPARD, PPP1R3B, PRDX1, PRLR, PROB1, PROSER2, PSMA4, PSMD11, PXMP4, PYGO1, PYROXD2, RACK1, RAD54B, RCC1, RFXANK, RNF125,
RNF144A, RORC, RPL13A, RPL17, RPL19, RPL22, RPL26, RPL27, RPL3, RPL30, RPL31, RPL4, RPL7A, RPL9, RPS10, RPS26, RPS27A, RPS3A, RPS5, RPS6, RSAD2, RTRAF, S1PR1, S1PR2, SAYSD1,
SCP2, SDC2, SDR9C7, SERPINA12, SFTPD, SGK1, SGPP1, SGSM2, SH3PXD2B, SHFL, SHROOM1, SLC13A3, SLC16A1, SLC17A3, SLC22A15, SLC34A2, SLC44A1, SLC49A4, SLC67A1, SMAGP, SMARCD1, SMO, SMPD2, SOWAHB, SPRING1,
SRC, SRCIN1, SRGAP3, ST3GAL1, STX7, SUGCT, SZT2, TC2N, TECPR2, THPO, TINAG, TMC5, TMEM176A, TMEM176B, TMEM218, TMEM271, TMEM39B, TMEM64, TMIE, TMPRSS6, TOP1MT, TOX2, TPRN, TRIM2, TRIM37,
TRIM44, TRMT9B, TSC22D3, TSPAN33, TUBG1, UBE2E2, UBE2G2, UBE2U, VTCN1, XRRA1, YBX3, ZBTB21, ZBTB24, ZNF839

Decreased expression (244):
OSBPL5, SH2D4A, ACAA1, COL15A1, TTC28, TMC7, ARSA, MYO1C, CHMP7, SLC1A5, TPRKB, SLC22A23, GRM8, TMEM95, BCO1, TMEM86A, SERPINE2, AHNAK, PCDHGA4, HAGH, HSPA12A, CHDH, LYSMD2, KIAA1549, UGCG,
IDH2, GCH1, HYCC1, MME, KCNA2, NR2C2, RCL1, ADGRG2, PIM3, ZNF365, SORBS1, PEG10, PGAP1, SUSD1, DIPK1C, ROGDI, BRICD5, MEF2C, MARCO, TNFRSF19, ARHGEF6, NRAS, BCL2L11, PRRX1, SYNE3,
MYOC, NR1D2, PPP1R3G, ALB, P2RX4, AZIN2, SLC2A2, ABHD2, RBP4, PLEKHG6, KLHL21, ADRB3, ANKHD1, LIMA1, JADE1, TBC1D10A, PRODH2, FGFR2, CYB5R1, IL17RB, ATRNL1, SELENOP, CAPN10, TIAM1, ACOX1,
PARP14, ABCD2, RUFY4, KIAA0319, TDO2, CYSTM1, GABPA, PLTP, APLP2, HERPUD1, LRP4, RCAN2, SPTBN2, AK4, EPB41L4B, PRSS8, RNF19B, TIMP3, RAP2A, TNS2, LIPG, BMF, DBP, ACE, CLN8,
AS3MT, KYAT3, NLRC5, PCSK4, AMIGO2, LRRC42, NUDT14, SYNE4, MC3R, KIAA0930, TNNC1, TLR5, HUNK, S1PR5, IL10RB, TPCN2, RPS6KA1, GFRA4, MCM10, NSMCE4A, TMPRSS4, PLA2G6, DOCK10, EMP2, TCF3,
APRT, ABI3BP, EPB41L2, COL27A1, PIP4K2A, TIPE3, SIPA1L2, PTP4A3, POU2AF2, TRIB3, MAP3K7CL, ADAMTSL5, ZFYVE26, EIF4EBP1, MAFF, DHRS7, VWA8, TPM2, TMEM184B, MPDZ, KCNA6, FITM2, MYO10, RAB23, DOP1B,
APOM, RASA3, MAP3K6, ABCC6, ZAP70, GNS, IPMK, MSRB3, PPARA, GAS6, EEPD1, GPC1, RETN, KLB, VPREB3, STMP1, CALCOCO1, PPP2R2D, TMEM51, PRPF18, RPS13, RAMP2, TEAD1, GOLM2, REEP5,
NTRK1, TMEM106A, FADS3, RNF24, PRKCZ, BDNF, HERC2, BHLHE41, HS6ST2, LIPE, SYTL1, SEL1L3, TCTN3, CYS1, SETD4, RNF213, PROCA1, DDR2, UTS2, VENTX, SAA4, KLHDC7A, SMIM22, ARHGEF16, CFAP70,
GPAT3, DGKD, RNF186, REC8, SMIM1, TMEM183A, AQP4, GABBR2, TJP1, ASNS, VGF, ZBTB45, RASSF4, SLC35F2, KALRN, ASXL2, MAOB, PREX2, ENHO, ANK3, MYCN, SIRPA, NHLRC4, ADAMTS8, PCYT2,
SLC16A11, TCEA3, ANXA7, LST1, KCNK10, NR1D1, WFDC2, CGNL1, MLKL, PANK1, CHRM2, HLA-DQA1, MGRN1, BIRC2, DGKH, PREX1, ADD3, PANK3, SERPINA6

Study: GSE70499
Link: https://rummageo.com/term-search?q=GSE70499
